deferoxamine
Homo sapiens, DSigDB

Evidence: expression signature from Connectivity Map microarrays

Down in MCF7 cells (20):
- ASF1A (anti-silencing function 1A histone chaperone)
- ASPM (assembly factor for spindle microtubules)
- AURKA (aurora kinase A)
- B3GALNT1 (beta-1,3-N-acetylgalactosaminyltransferase 1 (Globoside blood group))
- CCNB1 (cyclin B1)
- CDC20 (cell division cycle 20)
- CENPA (centromere protein A)
- CYP1B1 (cytochrome P450 family 1 subfamily B member 1)
- DKK1 (dickkopf Wnt signaling pathway inhibitor 1)
- DLGAP5 (DLG associated protein 5)
- H1-0 (H1.0 linker histone)
- HMMR (hyaluronan mediated motility receptor)
- KIF14 (kinesin family member 14)
- KIF20A (kinesin family member 20A)
- NCALD (neurocalcin delta)
- NDC80 (NDC80 kinetochore complex component)
- PLK1 (polo like kinase 1)
- PSRC1 (proline and serine rich coiled-coil 1)
- SLC35F6 (solute carrier family 35 member F6)
- TOP2A (DNA topoisomerase II alpha)

Up in MCF7 cells (29):
VEGFA, SFXN3, FAM162A, ZNF395, AK4, PFKFB3, HILPDA, NDRG1, PPFIA4, BNIP3L, P4HA2, PGM1, PLOD2, DDIT4, ADM, P4HA1, ENO2, GBE1, ZNF292, BHLHE40, CCNG2, IGFBP3, HK2, BNIP3, GDF15,
KDM3A, PGK1, PDK1, SOX9

Down in PC3 cells (19):
- CYP1B1 (cytochrome P450 family 1 subfamily B member 1)
- ETV1 (ETS variant transcription factor 1)
- H4C1 (H4 clustered histone 1)
- H4C11 (H4 clustered histone 11)
- H4C12 (H4 clustered histone 12)
- H4C13 (H4 clustered histone 13)
- H4C14 (H4 clustered histone 14)
- H4C15 (H4 clustered histone 15)
- H4C16 (H4 histone 16)
- H4C2 (H4 clustered histone 2)
- H4C3 (H4 clustered histone 3)
- H4C4 (H4 clustered histone 4)
- H4C5 (H4 clustered histone 5)
- H4C6 (H4 clustered histone 6)
- H4C8 (H4 clustered histone 8)
- H4C9 (H4 clustered histone 9)
- LRIF1 (ligand dependent nuclear receptor interacting factor 1)
- PLAU (plasminogen activator, urokinase)
- TAF1A (TATA-box binding protein associated factor, RNA polymerase I subunit A)

Up in PC3 cells (44):
COX5B, RPL38, P4HA1, BHLHE40, BNIP3, H3-3A, STC1, VEGFA, NDRG1, PFKFB3, RPL27A, DEPP1, FBXO16, GPRC5A, PDGFA, RPS11, TCF3, HK2, WSB1, INSIG2, CCNG2, PLOD2, ENO2, CCNE2, STC2,
ZNF395, TXN, ADM, RPL37A, EEF1D, DUSP1, KDM3A, HILPDA, RPL14, RPLP2, DDIT4, RPS10, SLC2A1, ANGPTL4, LINC00273, CSRP2, MAFF, KLF4, PGK1
